dihydroergocristine
Homo sapiens, DSigDB

Evidence: expression signature from Connectivity Map microarrays

Down in HL60 cells (192):
ABCE1, ACTL6A, ACTN1, ADCY9, ADRB2, AGPAT5, AIMP2, AKAP1, ANP32A, ANXA3, ATF5, BCL11A, BCL2, BOLA2, BOLA2B, BOP1, BRIX1, C1QBP, C8orf33, CA2, CBS, CCDC85B, CCDC86, CCL2, CCL3,
CCL3L1, CCL3L3, CCND2, CDC42EP3, CDK4, CEBPZ, CERS6, CHST12, COQ8A, CTH, CTPS1, DDX21, DDX39A, DKC1, DLX2, DNAJA3, DNPH1, DRC8, DUSP7, EBNA1BP2, EEF1E1, EIF1AX, EIF2B3, EIF4EBP1, EIF5B,
ELOVL6, ENDOG, ENOPH1, ENPP2, EXOSC2, EXOSC7, FAM216A, FAR2, FUT4, FYN, GAR1, GART, GATA2, GNL2, GNL3, GRB10, GSAP, GSPT1, HGF, HHEX, HIP1, HIRA, HOPX, HSPB1, IDH3A,
IFRD2, IGFBP7, IPO7, IRF8, ITGAL, KBTBD11, LARP1, LOC101060521, LRP8, MAK16, MARS1, MAT2A, MFNG, MIR1292, MIR3658, MIR664B, MRPL12, MRPL3, MRTO4, MTHFD1, MYB, MYC, NAA15, NAT10, NCF1C,
NDUFAF4, NIBAN1, NIP7, NME1, NOC3L, NOLC1, NOP16, NOP56, NUP88, ORM1, ORM2, OSBPL1A, PAICS, PCK2, PDSS1, PFAS, PFDN2, PLXNA1, PMS1, POLR1C, POLR3E, PPAT, PRELID3B, PRTN3, PSAT1,
PSMG1, PSTPIP2, PTGER4, PUS1, PUS7, PYROXD1, RAN, RANBP1, RCN2, RIOX2, RLIG1, RPIA, RPP40, RRP15, RRP1B, RRS1, RUVBL1, SCO2, SEH1L, SERBP1, SF3A3, SIGMAR1, SLC16A1, SLC19A1, SLC1A4,
SLC38A1, SLC39A14, SLC7A1, SLC7A11, SNORA56, SNORD110, SNORD19B, SNORD57, SNORD86, SNRPA1, SNRPD1, SRM, SRSF7, SSB, STC2, SYNCRIP, TASOR2, TFAM, TFB2M, TIMM13, TIMM17A, TNF, TPD52, TRAF3, TRIB3,
TRIM13, TRIM14, TRMT11, TTC27, UBE2J1, UCK2, UNG, UTP18, WDR12, WDR3, WDR43, WDR74, WT1, XBP1, YARS1, ZNF593, ZNHIT6

Up in HL60 cells (82):
ACTG1P4, AFF1, AMY1A, AMY1B, AMY1C, AMY2A, AMY2B, ANXA2, ARL4C, ASAH1, AXL, BEX1, BTG1, BZW1, CBLB, CD38, CD86, CFLAR, CHN2, CPD, CPNE3, CREM, CTSB, CXCR4, CYTH1,
DNAH17, DOCK4, DUSP4, EPB41L3, FTH1, FTH1P5, GABARAPL1, GABARAPL3, GEM, GPR183, H2BC5, HGSNAT, HLA-DRA, IFI30, IFNGR1, IL1RN, JOSD1, KYNU, LXN, MANBA, MIR612, MX2, NEAT1, NEMP1, NQO2,
NR4A2, NR4A3, OLR1, PACSIN2, PDE4B, PIK3R2, PLCB1, PLSCR1, PRKAG2, PTPN22, RAB31, RASAL1, SAMSN1, SAT1, SATB1, SDC2, SEL1L3, SGK1, SH2D2A, SH3BP5, SIPA1L1, SLC16A10, SLC26A2, SMOX, SPTAN1,
SRRT, TAB2, THBS1, TIMP1, TKTL1, TPM4, WIPI1
